Organism: Homo sapiens
Source: Enrichr library LINCS L1000 Chem Pert Consensus Sigs
Set type: genes differentially expressed after treatment with a drug or compound
Resource: https://maayanlab.cloud/sigcom-lincs/#/Download

Up-regulated or higher (246):
TSPAN6, DUSP14, CSTA, ZNHIT3, EIF4G1, TFF1, CETN2, ARHGEF3, ANGPTL4, DCTN4, INPP1, NCF2, UQCRH, CA12, HOXB7, ALDH3A2, NIT2, SERPINB5, MYRF, WNT5A, POPDC3, PPM1D, VCAN, GTF2H5, MAL,
NOP10, MICALL1, MRPL42, HOXB5, F13A1, BBS4, PNPO, ADNP, ZNF226, KLHL9, ATXN1, MAGEA12, UBE2E3, MRPS7, HMGA2, SERPINB3, RNF7, POLD4, PHLDA1, ADGRE1, AEN, COPS8, CD86, GPR87, NRIP1,
COX7A1, DNASE1L1, PEX2, DCBLD2, NACC2, ATP1A2, GOLM1, CLCA4, TP53I3, ITGAM, FIS1, PSMB5, MAP2K6, HS3ST1, CROT, SEMA3C, SLC20A1, HMGCS2, GDF15, XPC, NDUFAF1, LIF, CD164, ZNF652, FCER1A,
DUSP6, DGKA, SAMHD1, SELL, FAM162A, AP1S1, CD200, CA2, EIF3M, NTM, BEX4, VAMP8, FBXO28, TCN1, PRNP, AMIGO2, CASP4, CDKN1A, ALDH3A1, IRF8, DUSP11, EEF1A2, RUFY2, LRRC17, NDUFAB1,
KCNN4, FDXR, UQCC1, PLK3, TMEM230, TSPAN31, CADM1, FOSL1, CCR7, MRPL40, ZNF195, RPS27L, SESN1, CDC42, PNO1, EREG, NMD3, NME1, PHLDA2, CCND1, LY6D, ZNF586, MRPS28, RNFT1, TRIM32,
APEX1, AHNAK, PLEK2, PFDN4, HSPA4L, SH3GL3, SPINK5, ADAM19, SUCLG2, IER3, GPRC5A, COL15A1, PLIN3, ZMAT3, CCNG1, ARL6IP5, CLNS1A, PHLDA3, SELENOT, PPP1R3C, RTP4, FBN2, TIGAR, LPXN, ITPR1,
TSPAN1, TGFBI, PPARG, SPON1, ECI2, IL6ST, MS4A6A, PRSS23, SMAD3, UPK1B, GPR183, ENC1, SERPINE2, TIMM8B, HOXB6, BAX, ZNF337, CLCA2, KRT18, ASCC3, SLC2A1, ALDH1A3, LAMC2, SLC39A6, ZKSCAN7,
APOBEC3G, PLK2, F5, C1QBP, PCNA, COPS4, FASTKD2, CTSH, ZNF185, COL4A6, OXA1L, FRY, KYNU, BTG2, MCL1, MRPS33, OAS2, DDB2, GSTO1, IER5, EAPP, MEIS1, TM2D1, RAB1A, TRIAP1,
TNFRSF10B, RAD51C, CD33, MRPL24, TUBB6, CCL2, FAS, BBOX1, S100A4, BRD3OS, MDM2, S100A2, ACTA2, RGS10, PIEZO2, AIM2, ZNF91, ADH5, RGS2, FHL2, SERPINB6, UBB, CAMK2N1, RMDN1, B4GAT1,
ERBB4, PLAC8, KRT17, COL4A5, NREP, GDE1, POP4, MED6, MRPL17, TOB1, CALML3, PSMA6, IMP3, HOXB2, BLCAP, TRIM22, DHRS2, EGLN3, EXOSC4, COA3, ADORA2B

Down-regulated or lower (240):
BANP, RTN3, LGMN, ASPM, TTK, NEU1, LYN, CENPF, ASS1, SLC3A2, KIF23, RANGAP1, USP11, SPC25, GULP1, SCD, GUCY1A1, ARL6IP1, TSC22D3, ITPR3, DLGAP5, CDKN3, NCAPG2, SWAP70, KIF18A,
CENPU, KLF6, SLC7A5, GTSE1, JCHAIN, PIMREG, CDC45, CDC25B, CCNB1, VEGFA, PDZK1IP1, PLCB3, INSIG1, ECT2, IRS2, ZHX2, DDAH1, VCAM1, MCM5, AURKB, GNA11, RNASE1, ESPL1, WASHC4, NMU,
FERMT2, ALDH6A1, NEIL3, BARD1, LSS, KIF20A, PSRC1, TPX2, SKA1, SELE, ANP32E, SQSTM1, NEMP1, CXCL1, TACC3, NPC1, MCTP1, PLPP3, TCIM, PRC1, AURKA, NAV2, KIF11, CEBPD, HMGB2,
HIVEP2, IFRD1, GLS, KPNA2, GPNMB, HSPA13, TXNRD1, CEP55, LAMP3, PTTG1, AOC1, NUPR1, HAT1, CYBA, FBLN5, MAD2L1, PID1, LBR, YES1, IGLL1, PDGFRA, CCNB2, SERPINI1, UBE2C, CCNF,
CHAC1, NSD2, RACGAP1, CENPE, STK26, SLC7A11, KIF5B, ASPN, CDKN1B, ANKRD27, ELF5, STAG2, MELK, BUB1B, MYBL1, TSPAN13, BAG6, FOXM1, PLK1, CDH1, MCM7, KIF4A, CKS1B, GUSB, VAT1,
CDC25C, NCAPG, NR1D2, CIT, STC2, USP1, RBBP8, NEK2, BUB1, DDAH2, NUSAP1, YKT6, CERK, HAUS3, KIF15, MFHAS1, PSAT1, ASF1B, POU2AF1, TNFAIP6, PCK2, CRABP1, HMGCS1, KIFC1, IFI27,
AP3D1, PRUNE2, RRAGD, ATF4, GPSM2, CDCA8, GAS1, CBS, FOXO3, PTBP1, ROCK1, CHRDL1, CDK1, TCEAL9, CXCL3, FKBP11, BIRC5, DEPDC1, ENPP1, MCUR1, ELOVL5, CXCL14, KLF5, ZCCHC14, FNDC3B,
ASNS, SPAG5, JMJD6, LEPR, SDCBP, CKS2, DHCR7, LUM, GGH, TSPAN8, NDC80, TSPAN12, KRT19, KIF14, BRD4, OAT, NPY1R, TSPAN7, IL7R, HMMR, GPC3, PHGDH, SLC7A1, SMC4, RNF38,
TK1, TOP2A, DEK, ADH1B, EPCAM, FADS2, TROAP, MMP7, FBXO5, KLF2, MMRN1, CDC20, TPSB2, KRAS, MFAP5, HJURP, EZH2, KIF18B, CTH, TRIP13, STIL, DBF4, GREM1, APOBEC3B, PBK,
CCNA2, CEBPG, TMSB15A, RAP2A, CHI3L1, NFIL3, PACSIN2, TECR, TPSAB1, NCAPH, PPP2R5C, EFNB2, MKI67, CX3CL1, UBE2S

Set: Nutlin-3
